# BRD-K45677957

Organism: Homo sapiens
Source: Harmonizome dataset LINCS L1000 CMAP Chemical Perturbation Consensus Signatures
Set type: small molecule perturbation
Association: gene-small molecule associations by differential expression of gene following small molecule perturbation
Measurement: gene expression by L1000 assay

Increased expression (185):
XAF1, TGIF2, ABCE1, GRAP2, CD1D, PIBF1, NAA15, RAB14, NACC2, PRDM11, EFR3A, RFTN1, AQP4, DNAAF5, SULF1, AICDA, RBBP9, CD1E, SYNJ2, PRMT2IP, ATP7A, OAS3, CHD1, DBH, ORC2,
TAAR3P, HS6ST1, FOXN3, URB2, ANGPT1, PLAAT2, ATF7, COL8A1, ONECUT2, ACKR2, TLR5, HSD3B1, PRKCA, PHOX2B, AKT2, WDR3, IFI44, RB1, TNFAIP2, PRR7, GTF2F2, ADGRE2, COL4A2, SYDE1, GLRA2,
CHRNA3, AHSP, ARHGEF10, COL4A1, ARHGEF28, PTCD2, CD1B, PDGFA, MX2, RRS1, IFI44L, VANGL1, DDX60, PFDN6, FPGS, NOP56, NOP16, ADGRE1, LIPG, TSPAN12, GART, HES2, PTTG1IP, ACP6, RCBTB2,
TAF1, ETV3, JCAD, DDX31, SACS, FMO3, DOK4, APAF1, GPX1, CDK9, TMEM209, GPR176, USP7, CDK6, LY6D, CMAHP, GTPBP4, DPP4, SYNCRIP, NBN, IFIT1, NR1D2, MUC4, IFT38, RUNX2,
INTS3, TG, WNT7A, KMT5A, ZNF202, ANXA2P2, CCDC47, FAM216A, PPP1R14B, ACSS3, FASTKD1, GNPAT, LY86, YY1, CDR2L, BPY2, ENDOD1, UQCC1, OTUD7B, BBX, HMHB1, XRCC3, EPB41, NDC1, PSD4,
MAP3K13, HKDC1, TM9SF4, DDX47, DMD, RFC3, GTF3C4, ELP6, SCNN1G, OXTR, RIGI, PTPRJ, IPO5, WNT8B, TGFB2, SSX3, AGL, SMR3B, CNPY3, OR2H2, SAMHD1, SNAPC4, TSPY1, GRSF1, MAB21L2,
KLK15, ZNF197, SERBP1, SLC22A3, SLAMF1, GIP, LSM12, PALLD, C8orf33, NEUROD6, SLC52A1, KLF13, GPR4, LGALS1, ADISSP, OAS2, BAX, DDC, NEDD9, P2RX3, LILRP2, RIMBP2, RABIF, CDKN2A, CAAP1,
SULT1E1, KRR1, RIOX2, SPAG8, NARS2, RASGRP2, TBX10, RARB, POU3F2, NSMF

Decreased expression (216):
MSRA, FMO1, PIK3R3, RALYL, LGMN, PRR13, PYHIN1, TRAPPC6A, AFTPH, MAGEL2, HIBCH, B3GALT4, CSN1S1, ATP6V0E1, PRSS16, ZNF671, SVEP1, CXCL12, COX4I1, ZNF835, CHRDL1, DENND2D, C14orf132, FMOD, PIGB,
RAB17, PBLD, RNASE1, USP2, UGT8, LCMT1, ARSB, FBLN1, SLC2A4, COL4A6, KIR3DL1, ITM2A, TMEM208, PTH1R, ADAMTS3, STX18, SEMA4A, TCF25, STUM, NFYC, ASCC1, OGN, PPIE, PARL, LRP4,
SLC13A3, VPS39, CCT6B, FKBP6, SDF2L1, LYVE1, IST1, SSR2, MPC2, CYFIP2, TMEM176A, SFRP1, ATP6V1F, DERL2, KERA, ADGRA3, IL16, DCTN2, PLAGL1, AMPH, ALOX12, PRAME, TRPS1, ICMT, PLCL2,
ACKR1, CD63, RPL37, RTL8A, SMO, AMFR, THNSL2, TMEFF1, LALBA, APOD, SLC7A8, DPT, CD209, IGF2R, TMSB15A, DPY19L1P1, PTN, PGLYRP1, MRNIP, TRAPPC2L, LILRB5, GLA, ZKSCAN4, RAMP3, SLC22A6,
BEX1, CPEB1, ANKRD55, ELAPOR1, MON1B, ZNF165, ECH1, TGFBR3, OR2B6, PHYH, TFF3, OS9, PCBD1, PAK6, GPR137B, KMO, TMEM176B, ARMCX6, ANK2, PDZRN3, ISLR, ENDOU, MED8, POU4F1, TCN2,
PCK1, FBXL5, MAGED2, CTSK, CADPS2, COL14A1, ST18, ZFP36L2, DKFZP586I1420, SH3GL2, FOLR2, PGR, GALNT11, PFDN5, RAB5B, CEACAM1, GOLGB1, ARHGEF2, VPREB3, UBE2L6, AQP7, SLC38A7, USP29, BCL2L13, COL4A5,
CCS, WDTC1, HLA-DOB, SLC35B1, PPP1R16B, CNOT1, TCN1, CLEC3B, EPCAM, KIAA0513, CDKN1C, SRP14, RRAGC, TSPAN13, ZNF816, CUBN, EPHB3, TP53TG1, ACO1, IL18RAP, CRYBB1, HAO2, PPIEL, KLK13, SLC5A2,
ZNF212, FGF9, TBCB, STK32B, RAB29, RGL1, PRG4, MT1M, ST8SIA1, SLC17A7, MMP8, ZNF280A, SLC5A12, VTCN1, UAP1, CPM, CAPN3, BANP, AOC1, HAX1, AQP1, PCOLCE2, ZNF529, CD6, TNN,
ZNF75D, STRADA, DNAJB1, CEACAM8, ADRA2A, RTF2, ECHS1, AFF2, PLPPR1, WIF1, ZNF552, BMP5, ACOT13, XPNPEP2, PDE1B, MYO9A
